# BRD-K56064827_EI-273_MCF7_6.0_h_10.0_um

Organism: Homo sapiens
Source: Harmonizome dataset LINCS L1000 CMAP Signatures of Differentially Expressed Genes for Small Molecules
Set type: small molecule perturbation
Association: gene-small molecule associations by differential expression of gene following small molecule perturbation
Measurement: gene expression by L1000 assay

Increased expression (12):
- NNT (nicotinamide nucleotide transhydrogenase)
- WFDC2 (WAP four-disulfide core domain 2)
- CHI3L2 (chitinase 3 like 2)
- TGM2 (transglutaminase 2)
- STX1A (syntaxin 1A)
- SERPINB2 (serpin family B member 2)
- KRT14 (keratin 14)
- ALDH1A2 (aldehyde dehydrogenase 1 family member A2)
- 1060P11.3
- AZGP1 (alpha-2-glycoprotein 1, zinc-binding)
- ADH1B (alcohol dehydrogenase 1B (class I), beta polypeptide)
- NAMPT (nicotinamide phosphoribosyltransferase)

Decreased expression (18):
- ABAT (4-aminobutyrate aminotransferase)
- ABCC5 (ATP binding cassette subfamily C member 5)
- ADD3 (adducin 3)
- CDH1 (cadherin 1)
- CDH11 (cadherin 11)
- CPA3 (carboxypeptidase A3)
- DNAJC12 (DnaJ heat shock protein family (Hsp40) member C12)
- DPYSL3 (dihydropyrimidinase like 3)
- GREM1 (gremlin 1, DAN family BMP antagonist)
- IGFBP7 (insulin like growth factor binding protein 7)
- MPO (myeloperoxidase)
- MSLN (mesothelin)
- NTRK2 (neurotrophic receptor tyrosine kinase 2)
- PCDH9 (protocadherin 9)
- SCAND1 (SCAN domain containing 1)
- THAP11 (THAP domain containing 11)
- THBS1 (thrombospondin 1)
- TOB1 (transducer of ERBB2, 1)
